Organism: Homo sapiens
Source: Harmonizome dataset LINCS L1000 CMAP Signatures of Differentially Expressed Genes for Small Molecules
Set type: small molecule perturbation
Association: gene-small molecule associations by differential expression of gene following small molecule perturbation
Measurement: gene expression by L1000 assay

Increased expression (61):
SLC38A2, IGHM, ATF4, SHMT2, TES, NIBAN1, ITGA6, TSC22D3, YARS1, SARS1, AREG, PCK2, BTG1, XPOT, AARS1, WARS1, GADD45A, CLDN4, SLC3A2, MYC, PMAIP1, HMOX1, TXNIP, ARHGEF2, STC2,
1060P11.3, ASNS, ADRB2, SLC7A11, SLC7A1, MARS1, CCNB1IP1, IL6, CBS, PSAT1, ANXA3, NUPR1, XBP1, CEBPG, TRIB3, IFRD1, PHGDH, SNHG32, DDIT3, JCHAIN, FHL2, SERPINA3, IARS1, SLC38A1, CHAC1,
NFIL3, ARG2, CARS1, IGL, IGKV4-1, SLC1A4, PDGFRA, HERPUD1, AZGP1, MTHFD2, KRT18

Decreased expression (15):
- BAG3 (BAG cochaperone 3)
- CCNF (cyclin F)
- CXCL5 (C-X-C motif chemokine ligand 5)
- DAPK1 (death associated protein kinase 1)
- DNAJB1 (DnaJ heat shock protein family (Hsp40) member B1)
- ENO2 (enolase 2)
- H2AX (H2A.X variant histone)
- HSP90AA1 (heat shock protein 90 alpha family class A member 1)
- HSPA1A (heat shock protein family A (Hsp70) member 1A)
- HSPA6 (heat shock protein family A (Hsp70) member 6)
- HSPA8 (heat shock protein family A (Hsp70) member 8)
- HSPH1 (heat shock protein family H (Hsp110) member 1)
- TCIM (transcriptional and immune response regulator)
- TUBB4B (tubulin beta 4B class IVb)
- VDAC1 (voltage dependent anion channel 1)

Set: BRD-K62169556_-666_A375_6.0_h_10.0_um
